Organism: Homo sapiens
Source: Enrichr library LINCS L1000 Chem Pert
Set type: genes differentially expressed after treatment with a drug or compound
Resource: https://clue.io/

Up-regulated or higher (39):
CCNB2 CENPS ARFIP1 BCAP29 CCDC144A CD44 SLC5A6 FRZB ADRA2B PRCP CYP1A2 C11orf71 INPP5B NPAS2 ARID5B AURKA APOBEC3B TERF2IP TRIM13 NRP1 ATXN2 APOBEC3A ARID4B CHRNA3 FBLN2
LGI1 LAP3 ALDH6A1 KDM4C EPS15 BTBD2 BUB1 ADA CCDC59 CBLL1 RUVBL1 CYTH1 ADH5 PLS1

Down-regulated or lower (40):
- ABCA5 (ATP binding cassette subfamily A member 5)
- ABCA6 (ATP binding cassette subfamily A member 6)
- AGPAT4 (1-acylglycerol-3-phosphate O-acyltransferase 4)
- AKT1 (AKT serine/threonine kinase 1)
- ALDH18A1 (aldehyde dehydrogenase 18 family member A1)
- AP3S2 (adaptor related protein complex 3 subunit sigma 2)
- APOA1 (apolipoprotein A1)
- AQP1 (aquaporin 1 (Colton blood group))
- ATN1 (atrophin 1)
- ATP6V0E2 (ATPase H+ transporting V0 subunit e2)
- ATP6V1C1 (ATPase H+ transporting V1 subunit C1)
- BAZ2A (bromodomain adjacent to zinc finger domain 2A)
- BICD2 (BICD cargo adaptor 2)
- BTBD7 (BTB domain containing 7)
- CARMIL1 (capping protein regulator and myosin 1 linker 1)
- CNOT4 (CCR4-NOT transcription complex subunit 4)
- COL10A1 (collagen type X alpha 1 chain)
- CTRB2 (chymotrypsinogen B2)
- CYP2A7 (cytochrome P450 family 2 subfamily A member 7)
- CYP3A43 (cytochrome P450 family 3 subfamily A member 43)
- EDEM1 (ER degradation enhancing alpha-mannosidase like protein 1)
- ELOVL6 (ELOVL fatty acid elongase 6)
- GFAP (glial fibrillary acidic protein)
- HGF (hepatocyte growth factor)
- IQCH (IQ motif containing H)
- JPT2 (Jupiter microtubule associated homolog 2)
- KNG1 (kininogen 1)
- NPR2 (natriuretic peptide receptor 2)
- NQO2 (N-ribosyldihydronicotinamide:quinone dehydrogenase 2)
- NR2E3 (nuclear receptor subfamily 2 group E member 3)
- PLXNA1 (plexin A1)
- PPP1R14B (protein phosphatase 1 regulatory inhibitor subunit 14B)
- PPP2R5D (protein phosphatase 2 regulatory subunit B'delta)
- PVR (PVR cell adhesion molecule)
- PXN (paxillin)
- PYY (peptide YY)
- SH3BP5 (SH3 domain binding protein 5)
- SYK (spleen associated tyrosine kinase)
- TES (testin LIM domain protein)
- XBP1 (X-box binding protein 1)

Gene list: CPC020 A549 6H-dibenzyline-10.0
